CPC007 HT29 24H-3,6-diphenyl-1,2,4-triazin-5-yl methyl ether-10.0
Homo sapiens, Enrichr library LINCS L1000 Chem Pert

Set type: genes differentially expressed after treatment with a drug or compound
Resource: https://clue.io/

Up-regulated or higher (20):
ALDH1B1, AMDHD2, APOF, ARHGEF17, ARID4B, ARPC2, ASMT, CAPN10, CDKN2A, CIB2, DOCK2, FAT4, ITGA2B, MYO1F, NOS3, OLFML2B, OR10J1, PGM1, RAC2, TBC1D1

Down-regulated or lower (39):
ABAT, ADSL, AKR1C3, ARHGAP32, ARHGAP33, BAIAP3, BHMT2, BTF3P11, CADM4, CBLB, CCNL2, CD7, CLCNKB, CLEC7A, COPS8, CRBN, DPYD, DUSP3, EIF3M, EIF5A, EPS8L2, FBXO9, GABBR2, GNAT1, GPR65,
GRID2, GTF2E2, HBB, HHLA1, IARS2, KAZN, KRT12, NALF2, NR2E3, OPLAH, PPP2R3C, SNHG20, SPAG1, ZNF79
